SLC2A6
Homo sapiens, Enrichr library LINCS L1000 CRISPR KO Consensus Sigs

Set type: genes differentially expressed after knockdown, knockout, mutation or overexpression of the named gene
Resource: https://maayanlab.cloud/sigcom-lincs/#/Download

Up-regulated or higher (248):
ABCA1, ABCG1, ACSL3, ADGRF5, AGPAT5, AGR2, AKAP8, AKR1B10, AKR1C1, AKR1C2, AKR1C3, ALDH2, ALDH3A1, ANKRD28, ANO10, ARL4A, ARMCX5, ARNT2, ASCL1, ATMIN, ATP2B1, BCL3, BTBD3, BZW1, C1QA,
C1QB, C1S, C2CD2, CARM1, CARMIL1, CCL18, CCL2, CCL20, CCL21, CD200, CD302, CD53, CEACAM1, CEACAM5, CEACAM6, CEACAM7, CFD, CFH, CNOT7, COBL, COL15A1, COL1A1, COL1A2, COL3A1, COMT,
COQ2, COX7B, CP, CPD, CPM, CPOX, CPS1, CRK, CSGALNACT1, CSNK1E, CSRP2, CXCR4, CYP4B1, DACH1, DCAF10, DCHS1, DCN, DEFB1, DPP8, DPT, DPYSL3, EIF1AY, ELF3, EPB41L4B, EPHX1,
EXPH5, F13A1, FABP4, FASTKD3, FBXO34, FGF13, FGFR3, FKBP1B, FOXA1, FOXF1, FOXG1, FOXO4, FSTL1, FUCA1, G6PD, GAD1, GAPDH, GCLC, GCNT3, GNA11, GNAS, GOLGA7, GOLGA8A, GOLM1, GOLPH3,
GPM6B, GPX2, GREM1, HACD3, HEY1, HGF, HLA-DQA1, HLA-DRA, HMGB3, HNMT, HSD17B2, HSPA1A, ID1, ID2, IDH1, INHBB, INSR, ITM2A, JADE1, KCTD5, KDM5D, KIF14, KLF5, KLK11, KMT2A,
KRT81, LAMA2, LAPTM4B, LBH, LCN2, LEPR, LEPROTL1, LITAF, LMO2, LRRFIP1, LUM, MAD2L1, MAGEA3, MAGEA6, MAGT1, MAML1, MAN2A1, MAPK6, MECOM, MECP2, MEST, MFHAS1, MGLL, MID1, MMP2,
MOSPD1, MOXD1, MTUS1, MYO5C, NAT1, NDUFA1, NETO2, NFATC3, NIT1, NR3C1, NXT2, OLFM4, P2RY14, PCDH9, PCM1, PCP4, PDE4D, PDE8A, PER2, PFDN4, PHACTR2, PLAGL1, PLCB1, PLPP2, PON2,
PPA2, PPP2R5E, PRKCB, PROM1, PTCH1, PTER, PTGES, PTGIS, PYROXD1, RBM47, RBPMS, REEP1, RELN, RPS4Y1, RTL8C, RTN2, SC5D, SCN3A, SCNN1A, SDC2, SELENOP, SERINC5, SETBP1, SH3BP4, SIRT1,
SLC25A14, SLC25A46, SLC30A1, SLC35G2, SLC37A4, SLC7A11, SMAD1, SOCS2, SPRY1, SQLE, SRD5A1, SRGN, SRPRA, SSR4, SST, STAG2, STC1, STK39, SUB1, TBC1D9B, TBL1X, TCIM, TCN1, TENT4A, TENT5A,
TFF3, TFPI, TGFBI, TGM2, THOC2, TMC5, TMEM176B, TMPO, TNFAIP3, TNS3, TOX3, TPBG, TRAPPC4, TSPAN31, TSPYL5, UBE2S, UBL3, UCP2, USP9X, YWHAB, ZBTB35, ZBTB38, ZNF217

Down-regulated or lower (242):
ABCC4, ABHD6, ABLIM1, ACOT9, ACTA1, ADAM10, ADAM28, ADM, AEBP1, AIM2, AKAP12, ALDH1A3, ALDH4A1, ALDH5A1, AMDHD2, ANTXR1, ANXA6, APOBEC3A, APOL1, ARHGAP6, ASS1, ATF3, ATP6V1H, BAX, BBOX1,
BCL6, BHLHE41, BMP7, BMPR1B, BPHL, C1QTNF3, CA2, CALML5, CASP1, CD1D, CD59, CD81, CD9, CDC20, CDH3, CDK14, CDK18, CDK9, CDV3, CFI, CHEK2, CLC, CLIC3, COG5, COL10A1,
COL9A3, COMP, COQ8A, CRYAB, CTSD, CX3CR1, CXCL11, CXCL14, DDX39A, DDX50, DEPTOR, DHRS2, DIRAS2, DNM1L, DNMT3A, DPP4, DUSP6, EEF1A2, EMX2, ENPEP, ENPP1, EPHA4, ESM1, EXT1, FASN,
GATA2, GBP1, GDF15, GMPR, GPX1, GTF2H3, HBD, HERC6, HIRA, HMOX1, HOXC6, HPGDS, HSPA6, HTRA1, IDO1, IFI16, IFI44, IFI6, IFIT1, IFIT2, IFIT3, IGLL1, IGSF1, IGSF6, IL1A,
IL1B, INPP5F, IPO7, IRF7, ISG15, ITGA2B, ITGB3, IVNS1ABP, KANK1, KCNJ15, KCTD12, KIF1C, KLK2, KMO, KRT14, KRT16, LAP3, LGALS2, LGALS4, LRRC15, LSR, LTA4H, MAFB, MAL, MAP7,
MAST4, MICAL3, MME, MMP1, MMP11, MMP3, MRPS16, MS4A1, MSL1, MX2, MYBL1, MYCN, MYH10, NADK, NAGK, NDRG1, NEFM, NME7, NPEPL1, NPIPB3, NPRL2, NRGN, NSG1, NSUN5, NUSAP1,
NVL, OAS2, OAS3, PAF1, PCLAF, PCSK1N, PDGFA, PDIA3, PDZK1, PDZK1IP1, PEA15, PF4, PKP2, PLAAT3, PPA1, PPBP, PPFIBP1, PPIB, PRKACB, PRKAR2B, PRPF19, PRUNE2, PSAP, PTGER2, PTK7,
PTN, PTX3, PYGB, QRSL1, QTRT1, RAB29, RAD23B, RAMP1, RBM34, RBP1, RCBTB2, RFNG, RFTN1, RGS4, RHOB, RMND1, RNF128, RNPS1, RPF1, RRP12, RRS1, RSAD2, S100A7, SAT1, SCO2,
SCPEP1, SERPINA1, SERPINA3, SERPINB2, SERPINE2, SGCB, SLC13A1, SLC1A1, SLC2A6, SLC4A4, SLCO4C1, SNCA, SNX10, SOX10, ST6GALNAC2, STEAP1B, SUGCT, SULF1, SWAP70, SYBU, TCL1A, TERT, TFEC, THBS1, TKT,
TMEM45A, TMT1A, TNFAIP6, TNKS2, TOMM20, TREM1, TRIB2, U2AF1, UBE2L6, UGT2A3, UGT2B28, VNN1, VPREB3, WT1, ZIC1, ZNF106, ZNF395
